Organism: Homo sapiens
Source: Enrichr library RNAseq Automatic GEO Signatures Human
Set type: genes differentially expressed between conditions of a GEO RNA-seq study

Up-regulated or higher (250):
ABCG1, ABTB2, ADAR, AIM2, ALAS1, ANKRD13A, ARHGAP22, ARHGEF11, ARID5A, ATF3, ATP5MF-PTCD1, B4GALNT2, BASP1, BATF3, BCL2L14, BLTP1, BLVRA, BPGM, BST2, BTAF1, BTN3A1, C19orf12, C4orf46, CAPG, CCDC134,
CCL5, CCNYL1, CCSER2, CCT6A2P, CD38, CD80, CD99L2, CDCA5, CERS4, CFLAR, CHRNB1, CIB2, CKB, CLSTN1, CMTR1, CNP, COA1, COX5A, CSRNP1, CUL1, CXCL10, CXCL11, CXCL9, DDX60, DDX60L,
DEPDC1B, DHX58, DPP4, DPYSL2, DST, DTX3L, DYNLT1, EBF4, EEF1A1P3, EIF2AK2, ENPP4, ETFDH, ETV7, FBXO7, FRS2, FSCN1, GADD45B, GALNT2, GATA6, GBP4, GCNT1, GNG5, GRINA, HABP4, HAPLN3,
HDAC11, HELZ2, HERC6, HESX1, HIRA, HIVEP3, HLA-F, HLA-J, HPCAL1, HSDL2, HSPA1A, HSPB1, HYCC1, IFI16, IFI27, IFI35, IFI44, IFI44L, IFIH1, IFIT1, IFIT3, IFIT5, IFITM1, IL15RA, IL17RD,
IL17REL, IL4R, IMPDH1P10, IRF7, IRF8, ISG15, ISG20, KARS1, KCNN1, LACTB, LAP3, LGMN, LPCAT1, LRRC40, LY6E, MAFA, MAP3K13, MTMR1, MTMR4, MTUS1, MX1, MX2, NAPA, NDUFAF4, NEDD1,
NETO2, NEU3, NEURL3, NINJ1, NKX3-1, NMI, NREP, NT5C3A, NTN1, NUB1, NUP160, OAS1, OAS2, OASL, OFD1, OPRD1, OPTN, OR7A5, OTUB2, PAGR1, PARP10, PARP12, PARP14, PARP9, PCNX1,
PDGFRL, PEX14, PFKP, PGAM1, PHF11, PHYH, PI4K2B, PLEKHA2, PML, POMP, PPA1, PPM1K, PPP3CC, PRAG1, PROB1, PRRT2, PSMA2, PSMB9, PSMC1P1, PSME2, RAB10, RAB29, RAB31, RBM34, RCSD1,
RIGI, RILP, RNF31, RP11-500M8.7, RPAP2, RPS6KA2, RRAGC, RTP3, RUFY4, RUNX3, SAMD9L, SECTM1, SEMA7A, SERPINB1, SERPINB6, SERPING1, SHFL, SIGLEC1, SKIC3, SLC38A5, SLC7A1, SLFN5, SMC6, SNX11, SNX6,
SP100, SP110, SP140, SPATS2L, SPINDOC, SRD5A1, ST8SIA4, STAT1, STAT2, STAT5A, STK17B, STK33, SUSD1, SYNE3, SYNPO, SYNPO2, SZRD1, TAP1, TAP2, TBC1D1, TDRD7, TJP2, TMEM212, TOR1B, TRADD,
TRIM22, TRPM7, TSKU, TSPAN13, TTC1, TTF2, TTYH2, TUBB2A, TUBB2B, TYMP, UBA7, UBE2L6, UNC93B1, UPF3B, USP18, VSIG10L, WDFY1, YEATS2, ZFP41, ZFYVE26, ZNF140, ZNF280B, ZNF618, ZNF737, ZNFX1

Down-regulated or lower (250):
ABCA7, ABCC3, ACAD11, ACP6, AD000671.6, ADA2, ADCY10P1, ADO, ADTRP, AGAP3, AKR1C3, AKR1C8, AL365273.1, ALOX5AP, ANKRD13D, ANKRD44, ANKRD55, ANKRD6, ANO8, AOC1, AP4E1, APRT, ARHGAP33, ARHGAP9, ARHGDIB,
ARL6IP4, ARMC9, ATP8B4, BMERB1, BTK, CAMSAP2, CAPN3, CASS4, CC2D2B, CCDC68, CCDC81, CCSER1, CD226, CD36, CD4, CEBPD, CEP43, CEP63, CHN2, CIB1, CLCN4, CLCN5, CMTM4, CNPY3, COQ2,
CORO1A, COXFA4L2, CPQ, CRYGS, CTBP2, CTNNBIP1, CUL7, CYGB, CYP27A1, DBNDD2, DCBLD2, DCLRE1B, DDI2, DEF8, DENND4B, DGAT2, DNAJC4, DPEP2, DSC2, DTX1, DUSP14, E2F1, EEPD1, EFHC1, EIF4EBP1,
ENOX2, ENTR1P1, EVI2A, EVI2B, EYA4, FAM117A, FAM78A, FANCA, FCER1G, FCGRT, FES, FGD3, FGF9, FHL1, FLI1, FOXD4, FOXD4L3, FOXD4L4, FOXD4L5, FOXD4L6, FRAT2, GLTPD2, GMFG, GOLPH3L, GPAT3,
GPC4, GPR162, GPR31, GPRIN3, GRAMD4, GRK2, HERC2P2, HINFP, HTR1D, ICAM4, IFT46, IKZF2, IL18R1, IL36R, IMPA2, INSM1, IQSEC2, IRAG2, JAML, JAZF1, JCHAIN, KCTD12, KIAA0753, KIT, LAMC3,
LAPTM4B, LBHD1, LCAT, LIMD2, LOC102724560, LORICRIN, LPCAT2, LPXN, LTB4R2, MAL, MAN2B1, MGAM2, MIR9-1HG, MOB3B, MPEG1, MPZL2, MRPS6, MYCL, MYO1F, NAAA, NECAB3, NFYB, NIPAL2, NPL, NT5DC2,
NUDT19, OTUD1, P2RX1, P2RX5, P2RX5-TAX1BP3, P2RY6, PDE1B, PDE3B, PDE4A, PHETA1, PHLDA1, PKIB, PLBD1, PNOC, POLD2, POLD3, POLD4, POU2F2, PPP1R26, PPP3CA, PTGS1, PTPN6, PTPRC, PTPRE, QPCT,
RAB43, RAP1GAP2, RARG, RARRES2, RASAL1, RASAL3, RASSF6, REPS2, RGCC, RNASE6, RP11-544M22.13, RPL23AP82, RPS4Y1, RREB1, RYK, SAXO6, SDC2, SERPINF2, SFXN3, SH3BGRL3, SHISA5, SHPK, SIPA1L3, SLA, SLC13A4,
SLC35H1, SLC5A3, SMAD3, SNAPC2, SNX25P1, SNX30, SORL1, SSBP3, STAM, STEAP1, STXBP1, SYNJ2, TBC1D10C, TCTN3, TG, THBS1, TM4SF5, TM6SF1, TMEM107, TMEM14B, TMEM14C, TMEM150A, TMEM176A, TMEM176B, TMEM265,
TMEM273, TPCN1, TPD52L2, TRAM2, TRIQK, TRPV1, TSHZ1, TSPO, TTC5, TTC9, UBE2D1, VCAM1, VMO1, WAS, WDR91, WI2-1896O14.1, XKR9, ZBED5, ZBTB48, ZFP3, ZMYND15, ZNF205, ZNF623, ZNF704, ZNF768

Set: Hiltonol Prna Stimuli Cdc1S GSE142630 2
Study: GSE142630
